BG-1008
Homo sapiens, Enrichr library LINCS L1000 Chem Pert Consensus Sigs

Set type: genes differentially expressed after treatment with a drug or compound
Resource: https://maayanlab.cloud/sigcom-lincs/#/Download

Up-regulated or higher (246):
ABCG2, ACSBG1, ACTG2, ADAM28, ADAM9, ADCY2, ADGRG2, AGT, AHSP, AKAP12, AKR1B10, ALAS2, ALDH6A1, ANXA6, APMAP, APOC1, APOD, AQP4, ARHGAP29, ARPC5, ASCL1, ASPH, ATP1A2, BAALC, BAG2,
BASP1, BCHE, BLVRA, BLVRB, BNIP3, BNIP3L, BRD3OS, BRINP3, CAPN6, CAPZB, CAV2, CCK, CCND3, CCR7, CD36, CDC25B, CETN2, CETN3, CFH, CHRDL1, CLCN3, COG5, COL21A1, COPS7A, CORO1A,
CP, CPS1, CREG1, CREM, CST3, CSTA, CTNND2, CXCL5, CYB5A, CYB5R1, DES, DMD, DNAJA3, DNAJC12, DTNA, DUSP5, DYNC2LI1, DYNLT1, E2F2, EFHC2, EFNB3, EGLN3, EGR3, ELK3, ELOVL5,
ENPP1, EPHA3, EPS8, ERLIN2, EYA1, EZR, FAM114A1, FCGBP, FOXJ3, FUCA1, G6PD, GABARAPL2, GALNT7, GBP2, GDE1, GLRX, GM2A, GNA11, GNAI2, GNAL, GNAZ, GNG10, GNG11, GNG12, GPC3,
GPX3, GRN, GSTA4, GYPC, HBB, HEBP1, HILPDA, HOMER1, HOPX, HSD17B2, HSDL2, HSPB8, IDI1, IFI16, IFI44L, IFI6, IFITM1, IFNGR1, IGFBP4, IL13RA2, IL33, IMPA2, IQCK, ITM2A, JAK1,
KANK2, LEPROT, LGMN, LIPA, LMO4, LPAR1, LPIN1, LRRC17, LTF, MAOB, MAPKAPK2, MATN2, MB, ME1, MGST3, MICAL2, MKNK2, MLF1, MMP9, MRTFB, MSMB, MSMO1, MYBL1, MYBPC1, MYCBP,
NDUFB3, NLGN4X, NME7, NOTCH2, NOTCH2NLA, NR0B1, NR2F2, NUP43, OLFM1, ORM1, OSR2, OXTR, PAGE4, PBX1, PBXIP1, PCNA, PEX11B, PFN2, PIK3CD, PLA2G2A, PLOD2, PPP1CC, PPP1R3C, PPP3CA, PRKCB,
PROM1, PTGDS, PTN, PTPRM, PXMP2, RAB11FIP1, RAB29, RAD23B, RAMP1, RAP1A, RAP2A, RARRES1, RASSF2, RBP1, RGS10, RGS13, RIDA, RIN2, RNASET2, ROBO1, RUNX3, SDHAF3, SEMA4C, SERPINA3, SERPINB3,
SH3BGRL, SKAP2, SLC15A2, SLC1A1, SLC22A4, SLC24A3, SLC2A5, SLC38A1, SLITRK5, SNCA, SPA17, SPAG16, SPIB, SSPN, ST3GAL5, STK39, STOM, SUV39H1, SYT1, TCN1, TCTN1, TENM4, TENT5A, TFF3, TFPI,
TGFBI, TIMP4, TIPARP, TM4SF4, TMEM100, TMEM135, TNC, TOX3, TPM2, TPSAB1, TPSB2, TSPAN13, TSPAN4, TUSC3, UCHL1, UCP2, UGT2B17, VWA5A, WFS1, WLS, WWTR1

Down-regulated or lower (244):
GOT1, BTG3, TRIB3, CLEC11A, RETREG2, SGPP1, CD200, EPS8L2, TEK, SYNE2, OGDHL, XPOT, NFKBIA, ALDH5A1, DOCK10, AKT1, CHAC1, DACT1, PARP2, STC2, PDE4A, ODC1, ING3, FOSL1, SFRP4,
UBE2C, MMP11, KEAP1, HOXC6, SMC1A, PHLDA1, KRT16, CD69, CDK2AP1, PSTPIP2, HOXB2, DNM1L, DLC1, NID1, ADI1, FSD1, DEFB1, PBX3, FCGR2C, DDX21, SMARCA4, COL10A1, NCK1, SULF1, ILKAP,
AMOTL2, DDIT3, CYTIP, CALB1, CLIC5, UBE3A, VSNL1, DNM3, HOXB6, SENP6, CYP26A1, ALDH8A1, ZMYM2, LRRC15, ST6GAL1, PUF60, RIPK4, COL11A1, THY1, PODXL, RCN1, CADM1, GNAS, UBE2E3, SLCO1B3,
JMJD1C, CCNB2, GRWD1, IFIT3, STAT5A, TLK1, CDC20, PERP, KLK10, FAP, MZB1, DIO1, AFM, SPAG5, IGFBP6, RCAN1, BGN, DSP, PTPRB, CD44, AHNAK2, RBM25, ZNF586, INAVA, VDR,
PTPRO, EVI2A, CAVIN1, LRRC41, THBS2, HIP1, B3GNT2, PIEZO1, CASP10, MSLN, MXRA5, DNAJB2, COL5A2, HSPH1, ENG, RAB31, RGCC, ACAA2, TRAPPC10, AKR1C2, PCOLCE, FCGR2B, HSPA6, PPIB, HOXB7,
SMAD7, IFRD2, LAMP3, ID1, ISLR, RCAN2, SYNJ1, PSAT1, SORBS3, COL6A1, RHOB, PLEKHJ1, RASSF1, ASPN, UGT8, EREG, CFB, PAXBP1, SIRT1, AKR1B1, MSANTD2, RALGAPA1, COL9A3, ITGBL1, HNRNPH3,
NDUFAF4, OXCT1, TDG, AKR1C1, AEBP1, TUBGCP4, TP53I3, ID3, HERPUD1, ZNF512B, MED13, RCBTB2, RASGRP3, CXCL11, PSMB3, PMM2, NEFM, KCNK5, PTS, CHD7, CRYAB, THBS1, SMAD4, HACD2, MPDU1,
COMP, NUSAP1, LAMB3, ZGPAT, CYP4A11, DKK1, FPR3, YWHAH, TJP2, FXYD2, PPP1R15A, ICAM2, SYNJ2, GAB2, SLC47A1, DLX2, XBP1, MMP12, SPAG7, GSTP1, ALCAM, ATF3, ELN, LRRC32, INHBA,
CEBPG, HDGFL3, RBM48, HYAL1, TAGLN, SLC7A1, CEMIP, SLC3A2, GPRC5A, TLK2, SH3YL1, TPX2, RGS4, THUMPD2, CSGALNACT2, MORC3, ITPRID2, AUTS2, CTSZ, PPP2R5E, DFFB, BRD1, GREM1, ID4, FOLR1,
MDK, TLR4, EGFL6, NRP2, EGR1, ZBTB10, SPR, PLK2, STT3A, LRFN4, GAS2, RPS27L, S100A6, TRIM29, BHMT, GATA6, SON, FGF9, AKAP8
